Organism: Homo sapiens
Source: Enrichr library LINCS L1000 Chem Pert
Set type: genes differentially expressed after treatment with a drug or compound
Resource: https://clue.io/

Up-regulated or higher (106):
NUDT11 GAS7 KCNJ16 RPS4Y1 SH3GLB1 PTGER4 MMP3 GM2A CXCL8 PRKAR2B NTRK2 CHPT1 PLPP3 NBPF10 AK4 SATB2 TCF7L2 COL5A3 ACKR3 PLK2 HMOX1 CA2 C1orf54 THY1 AKAP13
HNRNPH1 PIK3R4 ADO ERBB4 RASSF2 MICB JAM2 NQO1 CSTA AGT ERBB2 IGFBP5 MAFB HOMER1 HMGCS2 TIPARP FOLR1 ATP6V0E1 DHDDS SCG5 RPL37A VEGFA DPT APOC2 GREM1
CELF2 RPL23 MT1X HCAR3 FABP7 NACC2 CHERP C6orf62 TF STK38L ZNF91 FASTKD5 EXOSC4 SLC30A1 CRK ZBTB18 TYMP RABGGTB SAT1 SRSF11 BBOX1 FKBP14 SLC4A4 COL6A1 FABP5
LMO4 FAM107A IL1RN TMEM158 KLHDC10 SLC6A14 YTHDF1 SPRY2 TNC CA12 SF3B1 COL15A1 APOD RBP1 IKZF1 RPL28 S100A12 SOX9 SOD2 GLUL STC2 CALB1 RSL1D1 SECISBP2L HSPA6
LSM5 LZTFL1 CHI3L1 SLC1A3 MT1E SLC15A2

Down-regulated or lower (97):
- ATF5 (activating transcription factor 5)
- EPCAM (epithelial cell adhesion molecule)
- CD55 (CD55 molecule (Cromer blood group))
- GPD1L (glycerol-3-phosphate dehydrogenase 1 like)
- SPDEF (SAM pointed domain containing ETS transcription factor)
- LAMB3 (laminin subunit beta 3)
- GPRC5A (G protein-coupled receptor class C group 5 member A)
- SEMA3C (semaphorin 3C)
- CLDN3 (claudin 3)
- ID1 (inhibitor of DNA binding 1)
- GZMK (granzyme K)
- IGLL3P (immunoglobulin lambda like polypeptide 3, pseudogene)
- ADA (adenosine deaminase)
- HSPA8 (heat shock protein family A (Hsp70) member 8)
- ALOX5 (arachidonate 5-lipoxygenase)
- SRSF7 (serine and arginine rich splicing factor 7)
- PRUNE2 (prune homolog 2 with BCH domain)
- SPP1 (secreted phosphoprotein 1)
- NDUFB2 (NADH:ubiquinone oxidoreductase subunit B2)
- SPARC (secreted protein acidic and cysteine rich)
- SLPI (secretory leukocyte peptidase inhibitor)
- HLA-B (major histocompatibility complex, class I, B)
- MAP7 (microtubule associated protein 7)
- THBS2 (thrombospondin 2)
- NECTIN3 (nectin cell adhesion molecule 3)
- UAP1 (UDP-N-acetylglucosamine pyrophosphorylase 1)
- ATP8A1 (ATPase phospholipid transporting 8A1)
- PAFAH1B3 (platelet activating factor acetylhydrolase 1b catalytic subunit 3)
- ALCAM (activated leukocyte cell adhesion molecule)
- JCHAIN (joining chain of multimeric IgA and IgM)
- COCH (cochlin)
- DENND2D (DENN domain containing 2D)
- CLSTN1 (calsyntenin 1)
- DEGS1 (delta 4-desaturase, sphingolipid 1)
- SRSF6 (serine and arginine rich splicing factor 6)
- CSRP1 (cysteine and glycine rich protein 1)
- BLMH (bleomycin hydrolase)
- SEL1L3 (SEL1L family member 3)
- PPIC (peptidylprolyl isomerase C)
- ETS2 (ETS proto-oncogene 2, transcription factor)
- RALB (RAS like proto-oncogene B)
- HPSE (heparanase)
- LAPTM4B (lysosomal protein transmembrane 4 beta)
- HPGD (15-hydroxyprostaglandin dehydrogenase)
- EZH2 (enhancer of zeste 2 polycomb repressive complex 2 subunit)
- OAS1 (2'-5'-oligoadenylate synthetase 1)
- DNAJC12 (DnaJ heat shock protein family (Hsp40) member C12)
- PHTF2 (putative homeodomain transcription factor 2)
- SORBS3 (sorbin and SH3 domain containing 3)
- RRM2 (ribonucleotide reductase regulatory subunit M2)
- NET1 (neuroepithelial cell transforming 1)
- AQP3 (aquaporin 3 (Gill blood group))
- CCND3 (cyclin D3)
- TMEM14A (transmembrane protein 14A)
- CHMP4A (charged multivesicular body protein 4A)
- TSPAN13 (tetraspanin 13)
- CEACAM6 (CEA cell adhesion molecule 6)
- CLU (clusterin)
- ELF3 (E74 like ETS transcription factor 3)
- RGS13 (regulator of G protein signaling 13)
- XBP1 (X-box binding protein 1)
- FOLR1 (folate receptor alpha)
- IGL (immunoglobulin lambda locus)
- MMP11 (matrix metallopeptidase 11)
- HLA-G (major histocompatibility complex, class I, G)
- TOX3 (TOX high mobility group box family member 3)
- ST7 (suppression of tumorigenicity 7)
- FXYD2 (FXYD domain containing ion transport regulator 2)
- AMIGO2 (adhesion molecule with Ig like domain 2)
- STMN1 (stathmin 1)
- LGALS3BP (galectin 3 binding protein)
- OSBPL10 (oxysterol binding protein like 10)
- PSMG1 (proteasome assembly chaperone 1)
- AKAP7 (A-kinase anchoring protein 7)
- TMEM50A (transmembrane protein 50A)
- LRP10 (LDL receptor related protein 10)
- ITGB5 (integrin subunit beta 5)
- IGHM (immunoglobulin heavy constant mu)
- DPP4 (dipeptidyl peptidase 4)
- HSPB1 (heat shock protein family B (small) member 1)
- KRT7 (keratin 7)
- SHTN1 (shootin 1)
- ATP2A3 (ATPase sarcoplasmic/endoplasmic reticulum Ca2+ transporting 3)
- IFI16 (interferon gamma inducible protein 16)
- ARPC1B (actin related protein 2/3 complex subunit 1B)
- LIG1 (DNA ligase 1)
- MGST2 (microsomal glutathione S-transferase 2)
- PPP2R3C (protein phosphatase 2 regulatory subunit B''gamma)
- TMBIM6 (transmembrane BAX inhibitor motif containing 6)
- ABCG1 (ATP binding cassette subfamily G member 1)
- SCGB2A1 (secretoglobin family 2A member 1)
- CASC3 (CASC3 exon junction complex subunit)
- FKBP11 (FKBP prolyl isomerase 11)
- SPINT2 (serine peptidase inhibitor, Kunitz type 2)
- MUC5B (mucin 5B, oligomeric mucus/gel-forming)
- AEBP1 (AE binding protein 1)
- KRT18 (keratin 18)

Set: LJP005 SKBR3 24H-CGP-60474-0.12
